# HINT2

Organism: Homo sapiens
Source: Harmonizome dataset CM4AI KOLF21J CRISPRi Gene Perturbation Atlas
Set type: gene perturbation
Association: gene-gene perturbation associations by differential expression of gene A following perturbation of gene B
Measurement: gene expression by RNA-seq

histidine triad nucleotide binding protein 2. Histidine triad proteins, such as HINT2, are nucleotide hydrolases and transferases that act on the alpha-phosphate of ribonucleotides (Brenner, 2002 [PubMed 12119013]).[supplied by OMIM, Mar 2008] (NCBI Entrez Gene Database, 84681)

Increased expression (227):
PRB1, SPINK6, PRICKLE4, TXNDC2, SOX14, OR2B6, SIRPB2, SLC25A45, SLC25A41, CABS1, WDR87, PARP3, MYO7B, HBA2, MEP1A, HNF4A, NTRK2, CFHR3, RNF17, SLFN11, SOX1, EGFLAM, LRRC53, PEX19, PRDM16,
MYO16, CSNK2A3, TNFSF4, GPAT2, KRTAP5-7, FAM161B, SPDEF, NRSN1, TRPC5OS, NAA11, SETSIP, FOLR2, ADH1A, NEU4, SLC9C2, POSTN, C3orf22, GNAT3, TMEM217, CD69, OR5A2, FPR2, H3-7, OR6F1, ABCC11,
TMPRSS6, SRPK3, DOK2, MYL10, SERPINA1, KCND3, HTR3C, PDF, TCERG1L, CES4A, SMIM43, CLEC20A, UBE2L5, TEX13C, H2AP, DEPP1, STING1, NECTIN4, IRAG2, CLEC6A, PRDM7, MSX2, LIX1, SMIM45, CCR6,
RDX, ITK, TEX101, ZNF436, IL36G, ZIC4, C1QL2, C1QTNF8, DLK1, MOV10L1, CFAP52, OOSP1, ABHD15, PLB1, CNTFR, CELA2A, FOXI2, PTTG2, CH25H, QNG1, GLOD5, PRAMEF12, LRRIQ3, IL21R, BPIFB1,
PLCD4, ADAM7, CXCR4, CRYBB2, MOS, POU4F2, BRDT, SOWAHA, ORM1, AKR7A3, EDN3, CYP2D6, CERKL, NOBOX, CBX8, NT5C1B, OCM, MLIP, SST, ZNF596, KLK3, HK3, HLA-DQA2, CTXN2, KLK12,
ANKRD20A1, LY96, NR5A1, C2CD4B, C2CD4A, WNT7B, ISLR, IL1B, HELT, EPHA3, HLA-DQA1, PPEF2, LAMB4, IL17B, CD80, CHIT1, RTN4RL1, LYZL2, IFNE, OR4M2, TGM1, CLEC18A, CLNK, PPP1R3A, CDCP2,
NPY2R, EVI2A, GCNT3, C22orf31, P2RX7, KCNA2, ALOX5AP, NUTM2B, KRTAP13-4, AMIGO3, CD3D, CASQ1, ART1, FUT5, GPRASP1, IL33, CHADL, H2BC17, TMCC2, C19orf47, CHRM3, UMAD1, PPP1R2, TWSG1, RNPC3,
STX2, PLS3, CYP20A1, ABHD16A, THOC1, SHQ1, BLVRB, RAB9A, TTK, TMEM134, FCF1, UQCC4, FAT4, ZNF575, IKBIP, ANKRD44, SSC4D, ZC3H13, ZNF324B, IGF2BP2, DNAJC5G, BAZ1A, CAMTA1, ACSF3, AOC2,
AUTS2, VPS39, MTREX, TUB, MLLT3, NOS1AP, EXOC6, CACHD1, CCNL1, FYN, DCDC2C, PBX1, SEPTIN7, MISO1, LIPE, SLC41A3, PPP2R3A, SEMA6D, FAM133A, TPST1, FAH, TMSB4X, SWAP70, BTAF1, SESN1,
XDH, GSAP

Decreased expression (98):
CCDC68, C2CD2L, MMP19, MMP12, SLC51B, H4C11, CLDN7, FAM181B, TTLL10, CACNG2, RASGRF1, ZNF566, CNDP2, CTHRC1, CXCL1, PRELP, RSPH6A, GLRA3, SRL, EVPL, GAD1, RPP25, AQP3, SLC7A9, TSPAN1,
CLEC4A, ORM2, ZCCHC18, CNGB3, CCER2, SPRR2F, HCK, IFT43, APBB1IP, TIAL1, DRC1, FAM228A, GPRC6A, TERB1, RSPH10B, CYP2C8, TPM2, LMNTD2, KCNG2, ANGPT1, ATP1B1, MLEC, CAPN11, RHOXF1, RARG,
TP63, BGN, POLR3C, ARHGEF18, RNF185, BST2, TOMM6, C14orf132, ZFYVE16, BTNL9, TOB2, FAM111A, PSAT1, SCN5A, AJAP1, NFIL3, POLR2C, SRA1, SPATA2L, MTPN, IFT46, EXOC7, DDHD1, THNSL2, HLA-DRA,
RELN, TMEM179, NSUN2, ZSCAN20, HERPUD2, MORF4L1, B4GALT6, NIPBL, NXT1, PPP1CC, BAG5, PRB3, STYK1, SOCS4, ARNT2, DAGLA, CORO1B, TMEM216, DDI2, HINT2, GUCA1A, NCOA3, MTOR
